Gene list: cisplatin DB00515 human GSE47856 sample 3144
Species: Homo sapiens
Database: Enrichr library Drug Perturbations from GEO
Study: GSE47856
Set type: genes differentially expressed after treatment with a drug or compound
Resource: http://www.ncbi.nlm.nih.gov/geo/

Up-regulated or higher (423):
NREP, TGFBI, OPHN1, WNT5A, PTX3, PLAC1, STC1, SORBS1, SLC12A8, APOBEC3H, CLDN1, DUSP10, OR52K3P, CIB2, SLC16A12, LAPTM5, UBA7, F2R, GALNT15, PBOV1, ARSA, TEX38, LOC100049716, ANKRD29, MIR181A1,
STXBP5, TMEM45A, DPP4, CTAGE3P, ICAM1, EDN1, LIPH, TSPAN15, CDCP1, SPATA18, KRT34, CCPG1, CXCR4, ADTRP, TRANK1, DNAI4, LRP1, PRDM1, SHC4, MYH16, EVI2B, GPR87, TBC1D2B, TMEM31, CD46,
CD24, GDF15, NCF2, LPXN, SCG5, DEFB128, MR1, SNORD116-11, L1CAM, XKR9, TSPAN13, SRPX2, LBH, LINC02915, F3, TNFRSF11B, IL18, ZNF667-AS1, HLA-DMA, PCDHB10, IRS1, TGFA, FOXL1, PSG8, CXCL8,
SEC24A, KITLG, PDP1, CNIH3, PLSCR4, NUAK1, ZNF32, FRG2B, PSG7, TOB1, SH2D1B, LOC439938, TNFRSF21, PHLDB2, EFCAB10, RRAGB, ITGA2, PLA2G10, HSD11B1, MAMDC2, IL6, SMAD3, LDAF1, MPP4, SULT1C2,
SERINC2, NEDD9, GSN, ARRB1, ARRDC3, ALOX5AP, PSG1, ETNK2, SLC2A3, PCDHB16, SDC2, OSCAR, IGFBP4, CHST11, PTPRK, DGKA, LGALS9, CITED2, PTPN14, DUSP4, YPEL2, SMIM14, PDE1C, CCRL2, GLYATL1,
CD9, ROR1, TANC1, LRRC17, MIR503, LAMB2, MIR30C2, SERPINF1, TM4SF18, SLC1A3, MIR34A, IL20RB, ARHGAP26, TRAPPC6A, P3H2, HERC5, CASP1, ZNF841, MYLK, FEZ1, NOX4, SERPINB7, BTG2, AIF1L, ANKRD1,
CD274, LAMA5, JARID2, SERPINB5, IL24, KRTAP2-3, IL32, TRIB2, CASP3, SLC44A5, SNORD116-1, KDELR3, LINC00312, ZBTB20, WNT7A, MIR100, RRAD, ADM, CPM, INPP5D, GRAMD2B, HSD17B2, LRATD2, P2RY6, IL7R,
NLRP10, CALCOCO1, TBC1D8, ATOSA, CABLES1, HTR1D, LDOC1, DOCK9, KCNJ2, PCDHB5, CCDC51, DYSF, APOBEC3C, KRT80, ACER2, PARP9, IFI30, PLAT, EML2, RINL, ARHGAP29, MDM2, IER3, ADHFE1, NOG,
MANBA, LXN, PSG5, NCKAP1L, IGIP, TNFRSF9, MEGF9, TM7SF2, LOC100507530, GBP2, CPE, NFAT5, CASTOR2, HBEGF, SESN1, FBXW7, KRT81, C3, IGFBP7, PKD1L1-AS1, ANKRD13C-DT, CDKN1A, ABI3BP, GMFG, CAVIN2,
GLT8D2, SCARNA9, STARD4, NABP1, IL22RA2, UGT2B7, GABRA3, PLA2G4C, IRAK2, CCDC148, S100A2, CARD16, HCAR1, TMEM200A, SNORD116-6, MAML2, CFAP251, IFIT3, SCN2A, PXDN, TP53INP1, SEC31A, SERPINB9P1, SUMO1P3, C8orf44,
EBI3, ARID5B, ARL4C, DUSP6, FILIP1L, SNORD116-12, PSG2, SPRY2, SLC16A6, PTGFR, SLC67A1-AS, PDLIM1, VEGFC, RBMS3, OGFRL1, F2RL1, DDX60L, JAG1, PRR16, GRAMD1C, GAS6, DRAM1, ISCU, PCDHB13, ZNF737,
ADAMTS12, FGFBP1, HSD17B6, CDH5, TCN2, TXNIP, NUAK2, FST, FBXO32, BTN3A3, ITGAX, F8, PTPN22, MAL2, TIMP4, AREG, CASK, LINC02873, STING1, H2BC12, NRG1, PIK3IP1, NFKBIA, LGR5, TAP1,
PLEKHG1, PSD3, CPQ, FBN1, SNORD116-14, KCTD4, LY75, FCRLA, HES1, LACC1, HIF1A, PNRC1, MTSS1, ACSS3, SEMA3A, SMOC1, SERPINE2, MACIR, SERPINB2, RFPL4A, ATP8A2, C2orf15, AGRN, NXF3, EFEMP1,
PDPN, PSTPIP2, SNORD116-8, TMEM40, ABTB3, CLDN16, TANC2, DUSP1, CYFIP2, RPL23AP53, DCBLD2, DENND2C, SAT1, CD82, LOC100996333, ENDOD1, COL4A5, MIR21, ZNF705A, CYTH4, SNORD116-24, CFAP263, MIR103B2, MAP3K7CL, CHRNB1,
SNORD116-21, GLIPR2, MIR224, CSF1, TNFSF15, BIRC3, CCND2, DGKD, LOC388022, DCLK1, BBS2, PLA2R1, FDXR, SLC14A1, MAGED1, OAS1, RBMS2, EPAS1, EPHA4, AADAC, DNAI3, AGTR1, DACH1, DNAJB4, SH2D2A,
COLEC10, LY96, FRMD5, CYP11A1, SIRPB1, UBE2H, ANTXR1, TSPAN1, PSG3, TRPC4, SNORD116-18, TLR4, LOX, C1GALT1C1, ATP6V0A4, TNFAIP3, PGPEP1, SIRPD, EDNRA, LTBP3, SULF2, INHBA, COL4A1, TRIM48, REEP3,
RHBDF2, SNORD116-15, KLHDC1, HEG1, AFF3, JUNB, DDO, SPX, IGF1R, TRIM55, CDA, IFIT2, CSMD3, S100A3, TRIML2, SEZ6L2, THBS1, SLC46A3, ACTR3C, SCARNA16, MIR22, MFAP2, COL13A1

Down-regulated or lower (177):
H2BC13, H2AC13, DBX1, CENPM, H1-1, OR51B5, RALYL, STGC3, POLA1, H2BC12L, GTPBP6, H4C13, MCM2, ASPM, H2AC4, LRP8, H2AC20, PLK4, H2BC3, QPCT, TPTE2, PBK, H4C1, H1-3, NAALADL2,
UBE2S, FHIT, RBP1, GHSR, ORC1, H2BC9, NXPE1, NCAPG2, INCENP, H1-5, OR2A2, LPCAT1, STOX1, MCM3, RANBP1, SNAPC1, ZNF230, PDCL3, ANP32E, RAD51AP1, H1-0, H2AC17, H2BC11, CDC45, RUMY4,
C20orf203, H1-2, FANCM, FANCI, TMEM78, GINS2, H2BC10, DBF4, H2AC12, ERVH-4, SKA1, SATB2-AS1, FAM81A, POLR3B, SMIM45, SLC7A2, H3C11, FJX1, MIS18A, MKI67, H3C13, DAOA-AS1, ERCC6L, MTFR2, BUB1,
H4C3, RAD54L, H4C12, KRTAP24-1, CLSPN, TIPIN, MAB21L3, ZWINT, ZNF30, CEP135, H2AC25, FGF13, H3C1, LILRA3, ZNF487, FANCD2, H2BC7, H2AC15, MCM7, GOLGA2P11, EIF2B3, H3C10, SPC25, CDCA5, H2AC16,
SLC7A5, H2AC6, TRIP13, DDIT4, FLOT1, SMC2, DEPDC1B, C5orf34, OR5K2, ESPL1, TMPO, FDXACB1, GALC, GINS4, FOXM1, FOSL1, PFAS, GOLGA6C, EXO1, AADAT, NDC80, HMGB2, KIF11, H2AC21, PIR,
H1-4, H4C14, NCAPH, OR6C76, H4C15, NKAIN3, LOC284788, ARRDC4, LOC727924, KIF20B, PLA2G4A, TFAP4, H2BC4, SLC25A21, LRRC34, CCNA2, KIF15, DLEU2, MCM5, SFPQ, GSTCD, H3C2, USP17L6P, H3C7, OR4D2,
H2BC15, ABCA15P, H2AC7, MIR96, H2AC8, ANKRD20A11P, USP17L9P, PPIH, BLM, TIMELESS, GPD2, KIF22, CRHBP, EEF2KMT, H2AC18, NQO1, RTEL1, H4C2, H4C4, FBXW10B, PSMD1, LOC283588, LY6G6E, SDR42E1, MCM4,
CCDC121, H2BC20P
